Gene list: Mll1 Mll Play Mllleukemic GSE68822 3
Species: Mus musculus
Database: Enrichr library RNAseq Automatic GEO Signatures Mouse
Study: GSE68822
Set type: genes differentially expressed between conditions of a GEO RNA-seq study

Up-regulated or higher (250):
1600014C10Rik, 5031439G07Rik, 6430548M08Rik, 9830107B12RIK, 9930111J21Rik1, A530064D06RIK, Abcc3, Abcc5, Abhd5, AC132444.1, AC133103.7, Adam19, Akr1c18, Aldh3b3, Alox5ap, Ampd3, Ankrd22, Anxa1, Anxa11, Ap3m1-ps, Arap3, Arhgap4, Arrb2, Asprv1, Atg16l2,
Atosb, Baiap3, BC117090, Bcl6, Bst1, Btg2, C1qc, C5ar1, C5ar2, Cacna1e, Camp, Cast, Ccl6, Ccr1, Cd14, Cd300lf, Cd52, Cd80, Cd84, Ceacam1, Ceacam10, Cebpe, Ces2e, Ch25h, Chi3l1,
Chil3, Chil4, Chst15, Clec4b2, Cln3, Coro1a, Cotl1, Cpa5, Crb3, Crispld2, Csf2rb2, Csf3r, Csprs, Scp2, Ctse, Cxcl2, Cxcr2, Cybb, Cyp4f18, Dgat1, Dhrs7, Dmxl2, Dok3, Dscam, Egr2,
Entpd5, Epha1, Erc2, Fah, Fcgr4, Ffar2, Fgd3, Fmo5, Fosl2, Fpr1, Fpr2, Gbp9, Gja5, Gm10521, Gm15583, Gm18342, Gm21370, Gm5763, Gm7582, Gm8439, Gpr27, Gpr55, Gpsm3, Gsdme, Hacd4,
Hck, Hip1r, Hipk1, Hlcs, Hlx, Hsd17b2, Id2, Ier5, Ifi204, Ifi27l2a, Ifit1bl1, Ifitm3, Ifitm6, Igsf5, Il13ra1, Il18, Il18r1, Il1rn, Ipcef1, Irf4, Itgam, Jak2, Jaml, Kcnn3, Kdm7a,
Klf3, Klhl18, Krt83, L1cam, Lasp1, Lipm, Lpcat2, Lpp, Lsp1, Ltf, Ly6g, Ly6g5b, Lyst, Lyve1, Lyz2, Map3k9, Marco, Mcam, Mctp2, Mfsd6, Mgll, Mgst1, Mmp13, Mmp27, Mmp8,
Mmp9, Mocos, Mrgpra2a, Mrgpra2b, Mybph, Myh9, Ncf4, Ndst1, Nedd9, Nfam1, Nfkbia, Ngef, Niban1, Notch1, Olfm4, Osgin1, Pakap, Parp12, Parp14, Pbx1, Pde1b, Pde2a, Peli2, Pfkfb4, Phlda1,
Pik3r5, Pilra, Pilrb1, Pilrb2, Pirb, Pitx1, Plau, Plaur, Plek, Plekho2, Plekhs1, Plk2, Plp2rt, Pnkp, Ppm1m, Mbp, Prr13, Qsox1, R3hdm4, Rab11fip1, Rap1gap2, Rara, Rasgrp4, Rassf3, Rassf5,
Rcsd1, Retnla, Retnlg, Retreg1, Rgs3, Rhou, Zfp36, Rnf144b, Rogdi, RP24-351P7.1, Septin1, Septin5, Siglece, Sirpa, Ski, Slc16a14, Slc22a15, Slc27a4, Slc2a6, Slc7a8, Slco4c1, Slfn1, Slfn2, Smim3, Xdh,
Stfa3, Stk10, Syne1, Tbc1d10c, Tbc1d2, Tbc1d8, Tent5c, Tgm3, Tmcc1, Tmcc3, Tmed8, Tmem45a2, Tnfsf13b, Trem1, Treml6, Trib1, Trim30b, Trim30d, Vil1, Vps9d1, Vsir, Wfdc21, Zfp831, Zmpste24, Zyx

Down-regulated or lower (249):
Abcb8, Abhd14a, Adarb2, Adi1, Adsl, ADSS, Ahcy, Aimp1, As3mt, Asrgl1, Atad3a, B4galt6, Banf1, Bcap29, Bcat1, Bcl7a, Bzw2, C1qbp, Cbx5, Ccdc137, Ccdc7b, Cct2, Cct4, Cct5, Cd59b,
Cdc6, Cdca7l, Cdk6, Cdkn2c, Cenpv, Chchd10, Chid1, Cmah, Cnn3, Col5a3, Coq2, Cst7, D16Ertd472e, Dctd, Dhodh, Dipk2a, Dlc1, Dnajc10, Dtwd1, Dut, Dync2i2, Eaf1, Eef1e1, Eef1g, Eeig2,
Eif2a, Eif3d, Eif4e, Elane, Entpd4, Epha7, Eprs1, Erdr1x, Esf1, Exosc5, Ezh2, Faf1, Fkbp11, Fkbp3, Fndc3b, Focad, Foxp1, Fubp1, Fut4, Fut8, Galk1, Glra3, Glrp1, Gm10052, Gm14494,
Gm2606, Gm28635, Gm4204, Gm4294, Gm5879, Gm7353, Gstm1, Gtpbp4, H2bc13, H3c10, Hacd1, Hdhd2, Heg1, Hmga1, Hnrnpa1, Hpgd, Hsd17b1, Hsp90ab1, Hspa9, Iars1, Idh2, Ifrd2, Imp3, Impdh2, Ipo5,
Ipo7, Isoc1, Kars1, Klf9, Klhl5, L2hgdh, Lman1, Lrig3, Lyar, Mamdc2, Mcfd2, Mcm10, Mcm7, Me2, Meis1, Mesd, Mettl16, Mettl6, Atr, Mogs, Mrpl19, Mrpl38, Msh2, Mt1, Mtbp,
Mtg1, Mthfd1l, Muc13, Myb, Mydgf, Myef2, Naa25, Naf1, Nap1l1, Nars1, Nlgn2, Nme4, Nob1, Noc2l, Myc, Nop10, Nop16, Npm1, Npm3, Nsun2, Nudcd1, Nup188, Odc1, Ola1, Orc5,
Ostc, P2rx3, Pa2g4, Pabpc4, Paics, Park7, Parp8, Pcyox1l, Pdcd4, Pdia5, Pdia6, Pebp1, Pgbd1, Pgm3, Phgdh, Pold2, Ppid, Ppie, Ppm1e, Prmt5, Prmt7, Prps1, Prps2, Prtn3, Psat1,
Psmg2, Lars1, Pus7, Qser1, Rars1, Rbbp7, Rcc2, Retsat, Rhobtb3, RP23-218K15.5, RP23-62O7.9, RP24-364D22.5, Rpf2, Rpl10a, Rpl10a-ps1, Rpl12, Rpl27, Rpn1, Rpn2, Rps13-ps4, Rps2, Rrm2, Rsl1d1, Runx2, Ruvbl1,
Ruvbl2, Sccpdh, Septin11, Shmt1, Shmt2, Sinhcaf, Slc16a1, Slc19a1, Slc1a4, Slc35g1, Slc7a1, Sms, Sms-ps, Snrpa, Snrpa1, Snrpd1, Snrpf, Spcs3, Srgn, Srp68, Ssr2, Ssr3, Strbp, Suclg2, Tcf4,
Tcof1, Tcp1, Tfap4, Tgif1, Thumpd1, Thyn1, Tifab, Timeless, Tomm20, Top1mt, Trap1, Trim45, Trmt1, Trub1, Tut1, Txndc5, Ung, Urb2, Vars1, Ybx3, Zbtb25, Zfas1, Zfp146, Zfp704
